Set: Situ Capture Biotinylated Dcas9 GSE88817 3
Species: Homo sapiens
Database: Enrichr library RNAseq Automatic GEO Signatures Human
Study: GSE88817
Set type: genes differentially expressed between conditions of a GEO RNA-seq study

Up-regulated or higher (250):
A2M, ABCG2, ACSS1, ACTA2, ADAMTS10, ADCY6, ADCYAP1, ADGRA3, AEBP1, ALCAM, ALDOC, ALX4, APBB1IP, APOA4, AQP1, ARHGAP15, AXL, B4GALNT3, BCHE, BMAL2, BMX, BTN3A2, C11orf21, C8B, CACNA1H,
CADPS2, CALB1, CASP1, CASP4, CCDC178, CCND1, CCR8, CD276, CD44, CD9, CDCA7L, CDH18, CDHR1, CDKN1A, CERKL, CFH, CHORDC1, CIMIP2C, CKAP4, CMTM7, COL11A1, COL18A1, COL1A1, COL23A1, COL24A1,
COL4A2, COL6A1, CPNE5, CRISPLD1, CT83, CYP51A1, CYP7B1, CYTH4, CYTIP, DENND3, DHRS9, DLK1, DLX4, DMBT1, DMP1, DOK2, DPEP2, DSEL, DTNA, DZIP1L, EMILIN1, ENC1, ENPEP, ENPP3, EPHB6,
F11R, FAM107B, FAM171A1, FBXO32, FCER1A, FEV, FGFR1, FKBP10, FOS, FOXO6, FSTL5, GABRG2, GALNT13, GBP2, GBP5, GCNT1, GLRB, GPATCH2, GPR37, GPRC5B, GPRC5C, GPX8, GUCY1A1, GUCY1B1, HCK,
HDC, HDGFL1, HJV, HMGA2, HOXD13, HOXD9, HPGD, HSPA1A, HSPA1B, HSPA8, HSPH1, HTRA1, HVCN1, ICOSLG, IGFBP7, IRAG2, IRF2BP2, IRF6, ITGA7, ITGB5, ITGBL1, KANK1, KCNC2, KCNK1, KCNMB4,
KCNS3, KIF1A, KRT18P27, LAMC1, LANCL3, LAPTM5, LGALS12, LGMN, LITAF, LMCD1, LMO3, LPCAT1, LRRC4B, LYZ, MAGEB16, MAT1A, MEGF10, MERTK, MEST, MIR9-1HG, MLC1, MLLT3, MMRN1, MORC1, MS4A3,
MYOM1, NKD2, NKX2-2, NOP2, NR5A2, NRROS, OLFM3, OPN3, P2RX5, P4HA1, PAK1, PAM, PBX1, PCDH10, PCOLCE, PDE3A, PDGFC, PDGFD, PDK4, PHLDA1, PIK3IP1, PLBD1, PLCL2, PLOD2, PLPP1,
PPARD, PRDM9, PRSS1, PRSS2, PTGS1, PTK7, PXDC1, RAP1GAP2, RASA4, RBMS1, RBPMS2, REN, RGS1, RGS16, RHOB, RIN3, RNASE1, RNLS, RP11-393K19.1, RPA4, RPL3P2, RRAGD, RTN1, RTN4R, RTN4RL1,
SDC1, SELENOP, SELPLG, SEMA3E, SERPINE1, SERPING1, SIRPA, SLC12A7, SLC2A3, SLC35F3, SLC6A15, SLITRK6, SMYD5, SNCA, SOX8, SPP1, SPRY1, SQLE, SRPX, SSPN, STK39, STXBP6, SUSD4, SYT1, TBX15,
TCN1, TDO2, TFPI2, TGFBI, TIMP3, TLX1, TMEM163, TMT1B, TNFSF9, TP73, TPD52, TRABD2A, TRIB1, TSC22D1, TSPAN32, TUBB2B, TUBB3, TWIST1, VASH1, VASN, VAV2, VSIG4, WIPF3, WNT11, WNT9A

Down-regulated or lower (250):
ABCA5, AC004381.8, AC104389.2, ACACB, ACAP1, ACBD4, AGBL5, AKR1C1, AKR1C3, ALDH1A2, ALDH1L1, ALG1L13P, ALOX12, ALOX12P2, ALPK1, ANKEF1, AP3M2, ARG2, ARHGAP28, ASIC4, ATXN3L, B3GLCT, BCAS1, C10orf95, C21orf58,
C7orf33, CARD11, CCDC144BP, CCDC152, CD24, CDCA7, CFAP161, CFI, CLGN, CLN6, COL4A5, COL6A5, CORO2A, CPT1A, CROT, CSNK1A1P1, CT47A10, CT47A2, CT47A3, CT47A4, CT47A5, CT47A8, CT47A9, CT47B1, CTAG2,
CTD-2132N18.3, CXCL11, CYB561A3, CYFIP2, CYP2F2P, DCHS2, DEUP1, DHFR, DHRS11, DOCK8, E2F2, EFCAB10, EIF1AX, EPHX2, ESR2, ETS1, EXOC6B, EZH2, F8, FAM111A, FAM178B, FAM219B, FAR2P4, FCGR1BP, FECH,
FKBP9P1, FLRT1, FN1, FOXH1, FOXP1, G6PD, GLIPR2, GOLGA2P7, GS1-600G8.4, GYG2, GYPA, GYPB, GYPE, HECW2, HEMGN, HFM1, HK1, HKDC1, HMGN2P4, HNF4A, HYAL1, ID3, IFI16, IFT70A, IFT70B,
IFT80, IL12RB2, IL16, IL18RAP, IL1R1, IL23A, IL2RB, IMPA2, IRAK1, ITM2A, JAKMIP3, KCNMB3, KCP, KLF15, KLF2P4, KLHDC7B, KLHL29, KRABD2, LAMP3, LBH, LGALS13, LILRA2, LINGO1, LONRF2, LRG1,
LRRC74BNL, MAEL, MAGEA1, MAGEA8, MAGEA9B, MAGEB1, MAGEB2, MAPK8IP1, MCUB, MECP2, MEGF6, MEIOSIN, MEIS3P1, MILR1, MOCS1, MPZL3, MTCO1P12, MYBL2, MYEOV, MYH15, NAA11, NBPF3, NBR2, NPHS1, NR2F2,
NUP62CL, OR52A5, OSCAR, PC, PCDHGA6, PCDHGA7, PCED1B, PDE8A, PECAM1, PECR, PI4K2B, PKLR, PLA2G12A, PLEKHH1, PNPLA4, PRAF2, PRKCH, PTPN7, PTPRH, PTPRVP, PVRIG2P, QRICH2, RAB27A, RASGRP1, RBCK1,
RBM3, RBM41, RBMXL3, RDM1, REDIC1, RERG, RFK, RGS3, RINL, RIPOR3, ROPN1L, RP1-152L7.5, RP11-177B4.1, RP11-215A19.2, RP11-402P6.9, RP11-561C5.4, RP11-574K11.31, RP11-79P5.3, S100A6, SCG3, SERPINC1, SGSH, SH3BP5, SH3KBP1, SKA1,
SLC22A15, SLC26A11, SLC43A3, SLC4A1, SMPD3, SMPD4P1, SNX24, SPAG6, SPRR2D, SPTA1, SRP9P1, SSX1, SSX3, SSX4, SSX4B, SULT1A2, TAFA2, TAL1, TENT5C, TES, TF, THEMIS2, TLCD2, TMEM108, TMEM169,
TMEM175, TMEM254, TNFAIP3, TPK1, TREML2, TRIM15, TRMT2B, TRO, TSPYL6, USP32P1, USP32P2, USP32P3, VEGFA, WDR76, XG, YPEL1, ZBED11, ZNF300, ZNF300P1, ZNF331, ZNF334, ZNF350, ZNF726, ZNF738, ZNF812P
